# CAT12 experiment 228

Organism: Homo sapiens
Source: LncRNA2Target, expression changes after lncRNA knockdown or overexpression

Genes that go up (8):
OR2T11, SDHDP6, PPIAL4A, MIR148B, MLC1, ZSCAN5B, RNU1-51P, HNRNPCL1

Genes that go down (11):
ADAMTS12 CARM1LP FOLR3 LINC01664 LINC01950 RN7SL96P RNU6-188P RPL23AP12 RPS27AP18 SLC35D3 SLIT2-IT1
